NU-7026
Homo sapiens, Enrichr library LINCS L1000 Chem Pert Consensus Sigs

Set type: genes differentially expressed after treatment with a drug or compound
Resource: https://maayanlab.cloud/sigcom-lincs/#/Download

Up-regulated or higher (243):
COL4A2 MCM2 IL1RAP PCNA SCAF4 CHRNA9 GAS2 MGLL CDC42EP3 WEE1 MAP3K7CL ADGRF5 SPRY1 AHR CA2 RAPGEF5 SAMSN1 HAUS3 TLR2 PPIP5K2 PTPN3 DCHS1 EPYC DPYD PTPRE
TGFB1 TWIST1 FOXM1 STON1 CCP110 ZNF500 DTL PDLIM5 ZBTB20 PDZD2 SYBU ARNT2 HOPX PDE4A NEUROD1 RNPS1 RAP1GAP2 NAV2 SUPV3L1 RAB11FIP2 LAMA4 MAGI2 IRF8 PTPRC EXT1
RFTN1 KAT2A DNAJA3 CD93 PDLIM7 HOXD1 RPS4Y1 KRT23 F13A1 SNX10 RNF128 TNS3 CYP2C8 PRPS2 HMG20B VPS28 TRIO LGALS3BP IFRD2 FUT1 CCL8 SPINK2 CDC7 BRD4 GBP1
LPCAT1 SYNPO BTBD3 IL17RB EFNA1 MYBPC1 C1QA IFI44 TOP2A TTI1 DSE ETS2 MBL2 NUAK1 COL4A1 CTBP1 SLCO4A1 SLIT2 SLC20A1 STK10 ITGAM POSTN TGFB1I1 PCOLCE C7
REEP1 SPECC1L LAP3 FRY CRP SOWAHC RALGDS PFAS ZNF623 GNA15 BCAM EHD2 NID1 TCTA FBXW12 CXCL10 ZNF512B THBS1 MN1 PDZRN4 RACGAP1 HSD17B2 MEOX2 C2CD5 IRS2
OMD RTN2 PRR11 ZFPM2 TIMP3 ASPM SPRY4 SUV39H1 PCMTD2 NUP62 RPIA CDKN2C PLXNA2 LOX DMD ANKRD10 NREP GINS1 CDC25B TFR2 IRAK3 RNASE1 SHROOM2 HOXA5 WT1
RAD9A LGALS4 PLXNC1 PLXNB2 TENT4A GC TNFSF4 PPP1R13B BCHE GNE MAGEA3 UBE3B ADH1B MCM3 CTDSPL TIMM9 XYLT1 CDH11 AZGP1 MYC ITIH3 TRIM14 PIEZO2 TSPAN4 ZNF83
SUB1 NPTX2 PRC1 MRPS2 SLBP HAL INHBA DACT1 PAM16 PGRMC2 CPE SEC14L1 NETO2 CRIM1 DCK PTGER3 LAMB1 RET LIG1 STAB1 ZMIZ1 CD40 L1CAM SST CDK1
IFITM2 DICER1 IMPA2 ZNF160 CRNKL1 SORBS3 PELI1 CAMK2N1 GAS7 SCG2 HELLS TMEM176B CHN2 OPN3 ADAR PCGF3 HSD17B6 EGR2 CXCL11 PLCXD1 TSPAN12 LY6E UGT2B4 SMTN SIKE1
OLFML2A COL10A1 TYMS CDH5 UBE2C COL11A1 ARHGAP29 ZNF232 CAPN15 PTGIS NPIPB3 IKZF1 NSD2 ENPEP RNF38 MCM5 MFAP5 ERBB3

Down-regulated or lower (246):
ABCG2, ABHD4, ADAMTS1, ADD3, ADM, AGR2, AKIRIN1, AKR1A1, AKR1B10, AKR1C1, AKR1C2, AKR1C3, ALCAM, ALDH1A1, ALDH3A1, ANXA1, ANXA5, AOC1, APOC1, APOE, AQP3, ATF3, ATP6V0E1, ATP6V0E2, ATP6V1D,
BAG2, BAMBI, BASP1, BBOX1, BHLHE41, BIK, BIN1, BUD23, CAPG, CASP10, CCNG1, CD27, CD3D, CD8A, CD9, CDH1, CDH3, CDKN1A, CES1, CETN2, CFAP298, CHI3L1, CHMP6, CHP1, CLU,
CNOT4, COCH, COL14A1, COL4A5, CPA3, CREG1, CSGALNACT1, CSRP2, CST7, CSTA, CSTB, CTSB, CTSL, CTSZ, CXCL8, CYBA, DAD1, DDIT4, DEF8, DEFB4A, DEPTOR, DHRS9, DRC9, DYNC1I1, DYNC1I2,
EIF5, ELF3, ELL2, ENAH, EPCAM, EPHX1, EPS8, EZR, FAM107A, FAM171A1, FCER1G, FNDC3B, FNTA, FOLR1, FOXC1, FTH1, FXR1, GALNT3, GCHFR, GCLM, GEM, GFPT1, GLA, GPNMB, GPRC5A,
GPX2, GSR, HACD1, HAT1, HEBP2, HIVEP2, HMOX1, HSD17B12, HSD17B4, IGSF1, IKBKE, IRF6, ISG20, KPNA4, KRT13, KRT15, KRT5, KRT81, KYNU, LCN2, LDHB, LEFTY1, LGALS3, LGMN, LGR5,
LMO4, LTF, MAL, MALL, MAP2K6, MAP7, MICA, MLF1, MME, MMP12, MMP7, MNAT1, MSX1, MT1F, NEBL, NEU1, NKX3-1, NMB, NME5, NPC1, NPC2, NQO1, NTRK2, NTS, ODC1,
OGA, PAMR1, PAPSS1, PARL, PARP8, PCCA, PCDH9, PDK1, PENK, PERP, PFKP, PFN2, PGD, PHYH, PI3, PIR, PLAAT3, PLAUR, PLPP3, PLTP, POR, POU2AF1, PPM1H, PPP2CB, PPP3CA,
PRF1, PRKACB, PRKCQ, PSME4, PTGDS, PTHLH, PTPRCAP, RAC2, RALB, RARRES1, RCAN1, RCN1, RDH11, REEP5, REG1A, RELB, RGS2, RRAGD, RRS1, S100A10, S100A11, S100A2, S100A7, S100A8, S100A9,
SAT1, SC5D, SCD, SERINC5, SERPINB6, SERPINE2, SERPINI1, SFN, SLC15A2, SLC1A1, SLC27A2, SLC2A3, SLC35A3, SLC38A6, SLC7A11, SMAP1, SPATS2L, SPINT2, SPRR2B, SPRR3, SQSTM1, SRC, STC1, STEAP1, TACSTD2,
TCL1A, TCN1, TFF1, TM4SF1, TMEM243, TMEM47, TNFAIP3, TPD52L1, TPSAB1, TPSB2, TRIM29, TSPAN1, TUBB2A, UCHL1, UGDH, VAMP8, VAT1, VTCN1, VWA5A, WFDC2, WWOX
